Organism: Homo sapiens
Source: Harmonizome dataset CM4AI KOLF21J CRISPRi Gene Perturbation Atlas
Set type: gene perturbation
Association: gene-gene perturbation associations by differential expression of gene A following perturbation of gene B
Measurement: gene expression by RNA-seq

Increased expression (231):
CCDC13 UBE2V1 NRSN1 SPATA2L LY96 GABRB1 SYT15 APLN BEST2 PTX3 C1orf116 UPB1 RSPH10B2 CDNF PKP3 HSPD1 PNPLA1 RIMBP2 RAB41 CA2 PCDHB14 CIMAP1D DOC2B ITIH2 ZBTB16
KRABD3 NRP1 KMO GFRA3 HMGCLL1 TMPRSS11F OR51A7 LDHB PDE6C UPK3A SACK1A SRL CDH5 ABCC9 CARD18 PON1 TMEM244 DNASE2 FAM221B STRA8 OXTR PARP10 RLN3 ZGRF1 MROH6
C8orf74 ZNF648 TRIM74 CORO1A WNT3A CASP4 ZNF814 SLC2A14 PEAR1 ZBTB42 TMEM191B PTH2 CACNA1I LRG1 GNRHR SPATA31G1 CES4A ELFN2 MCHR1 CD300LF GOLGA6L10 C9orf43 IMPG2 PRDM7 CSAG1
CFAP52 GOLGA6L7 SELENOH TMT1B PVALEF H4C14 TMEM225B GSTT4 GALNT17 CCDC163 PLAAT2 LBHD2 CCDC9B GDF6 GPR88 ADGRG1 ZNF575 CATSPERD ANXA13 CCR6 CCDC121 MAP1LC3C PRB2 SCRG1 LIPF
HSPB6 TBX3 OR10AG1 TAS1R1 PPP1R16A BARX2 SORL1 XRN1 ATP2B1 GSC CCR8 KLRF2 SF3B3 TMIGD2 CRYBB3 GLOD5 LRRIQ3 FAM163A MAP3K19 KLF9 PRKDC F2RL2 FAM177B CPA5 NPBWR1
UBQLN1 UBQLNL GPR12 ECM1 FOSB TSPAN32 KRT15 NPIPB15 EBF2 GNA14 TCEA1 EDN3 RPGRIP1L EFCAB3 CDH19 BECN1 MYLK4 MYADML2 MAGEL2 HLA-F SERPINB8 KCNA7 PPP1R27 GOLGA8K GOLGA8N
UPK1B SIDT1 TRPT1 MOG CD27 CYS1 TBXA2R RASGRP3 ITGA11 TPPP2 B4GALNT1 KLC1 PRSS33 MTX1 HIGD2B LHX9 CHST5 ALOX15B SHISA3 PRR22 PPP1R3G OR10G7 ACADL MZF1 MYL7
HTR4 STOML3 MYOZ2 PRSS22 FXYD2 SGCB LEP SPAG8 ZC2HC1B NMUR1 MNX1 PTPN7 FAM117A EPN3 IPO5 DDX4 EPX ZAP70 BFSP2 MAEL IFI16 RSPH3 FSTL1 BIN2 ACY3
ETV2 TMEM86B RERGL GLT6D1 SPHK1 KISS1R RNASEL COMMD9 IFT140 VDAC3 GRIA3 FXYD6 MAPKAP1 ZNF347 LRATD1 F8 AKIP1 FLYWCH2 NUDT19 SERTAD1 CSNK2B MITD1 ZBTB37 H4C9 RPH3A
LHFPL1 WASL SMG8 FGF19 ADRA1D PUS1

Decreased expression (104):
- TBC1D12 (TBC1 domain family member 12)
- MT1H (metallothionein 1H)
- TAFA4 (TAFA chemokine like family member 4)
- LAMA4 (laminin subunit alpha 4)
- PLK3 (polo like kinase 3)
- ADRA1A (adrenoceptor alpha 1A)
- PKLR (pyruvate kinase L/R)
- WDR81 (WD repeat domain 81)
- ST13 (ST13 Hsp70 interacting protein)
- CBX4 (chromobox 4)
- DGKG (diacylglycerol kinase gamma)
- SLC22A6 (solute carrier family 22 member 6)
- NHLH2 (nescient helix-loop-helix 2)
- UNC5CL (unc-5 family C-terminal like)
- SH3RF2 (SH3 domain containing ring finger 2)
- FGF20 (fibroblast growth factor 20)
- BAHD1 (bromo adjacent homology domain containing 1)
- MPG (N-methylpurine DNA glycosylase)
- MAMSTR (MEF2 activating motif and SAP domain containing transcriptional regulator)
- RASD2 (RASD family member 2)
- ALOX15 (arachidonate 15-lipoxygenase)
- NOVA2 (NOVA alternative splicing regulator 2)
- NBEA (neurobeachin)
- HEATR3 (HEAT repeat containing 3)
- DCDC2 (doublecortin domain containing 2)
- KIAA0319 (KIAA0319)
- MICAL2 (microtubule associated monooxygenase, calponin and LIM domain containing 2)
- TBP (TATA-box binding protein)
- L3MBTL2 (L3MBTL histone methyl-lysine binding protein 2)
- RASD1 (ras related dexamethasone induced 1)
- XKR7 (XK related 7)
- RAB37 (RAB37, member RAS oncogene family)
- SLC2A5 (solute carrier family 2 member 5)
- ELOA (elongin A)
- CRYZL2P-SEC16B (CRYZL2P-SEC16B readthrough)
- GCNA (germ cell nuclear acidic peptidase)
- F5 (coagulation factor V)
- PRDM6 (PR/SET domain 6)
- IFI27L2 (interferon alpha inducible protein 27 like 2)
- GAPDHS (glyceraldehyde-3-phosphate dehydrogenase, spermatogenic)
- CYP3A4 (cytochrome P450 family 3 subfamily A member 4)
- ESR1 (estrogen receptor 1)
- LZTS1 (leucine zipper tumor suppressor 1)
- SCN7A (sodium voltage-gated channel alpha subunit 7)
- GLI3 (GLI family zinc finger 3)
- GLI1 (GLI family zinc finger 1)
- FNDC10 (fibronectin type III domain containing 10)
- HBEGF (heparin binding EGF like growth factor)
- PCDHAC1 (protocadherin alpha subfamily C, 1)
- SV2C (synaptic vesicle glycoprotein 2C)
- SAP30BP (SAP30 binding protein)
- LRRC45 (leucine rich repeat containing 45)
- IL17REL (interleukin 17 receptor E like)
- PCDHGB7 (protocadherin gamma subfamily B, 7)
- SAMD3 (sterile alpha motif domain containing 3)
- ZFP69 (ZFP69 zinc finger protein)
- SEMA7A (semaphorin 7A (JohnMiltonHagen blood group))
- CALHM2 (calcium homeostasis modulator family member 2)
- FAM20B (FAM20B glycosaminoglycan xylosylkinase)
- KCNA3 (potassium voltage-gated channel subfamily A member 3)
- CAB39 (calcium binding protein 39)
- BEAN1 (brain expressed associated with NEDD4 1)
- AARD (alanine and arginine rich domain containing protein)
- SCARF1 (scavenger receptor class F member 1)
- PKIA (cAMP-dependent protein kinase inhibitor alpha)
- CBX8 (chromobox 8)
- CD248 (CD248 molecule)
- HLA-E (major histocompatibility complex, class I, E)
- JPH1 (junctophilin 1)
- SH3GL1 (SH3 domain containing GRB2 like 1, endophilin A2)
- RBFOX2 (RNA binding fox-1 homolog 2)
- NLRX1 (NLR family member X1)
- ANXA4 (annexin A4)
- ORMDL3 (ORMDL sphingolipid biosynthesis regulator 3)
- DCST2 (DC-STAMP domain containing 2)
- GLRX (glutaredoxin)
- FUT8 (fucosyltransferase 8)
- PITPNM1 (phosphatidylinositol transfer protein membrane associated 1)
- ARHGAP24 (Rho GTPase activating protein 24)
- C19orf47 (chromosome 19 open reading frame 47)
- CACYBP (calcyclin binding protein)
- GTF3C4 (general transcription factor IIIC subunit 4)
- SPAG17 (sperm associated antigen 17)
- CEP55 (centrosomal protein 55)
- GASK1A (golgi associated kinase 1A)
- FGD4 (FYVE, RhoGEF and PH domain containing 4)
- SCARB2 (scavenger receptor class B member 2)
- APOO (apolipoprotein O)
- TRIM11 (tripartite motif containing 11)
- GPN2 (GPN-loop GTPase 2)
- MRAS (muscle RAS oncogene homolog)
- TRAF1 (TNF receptor associated factor 1)
- RPS6 (ribosomal protein S6)
- GPR161 (G protein-coupled receptor 161)
- CFAP221 (cilia and flagella associated protein 221)
- UFSP1 (UFM1 specific peptidase 1)
- SIGLEC10 (sialic acid binding Ig like lectin 10)
- ABCA2 (ATP binding cassette subfamily A member 2)
- ADH4 (alcohol dehydrogenase 4 (class II), pi polypeptide)
- ALPK2 (alpha kinase 2)
- HYI (hydroxypyruvate isomerase (putative))
- FBN3 (fibrillin 3)
- ARID5A (AT-rich interaction domain 5A)
- TUBG2 (tubulin gamma 2)

Gene set: DNAJB4
DnaJ (Hsp40) homolog, subfamily B, member 4. DNAJB4 belongs to the evolutionarily conserved DNAJ/HSP40 protein family. For background information on the DNAJ family, see MIM 608375.[supplied by OMIM, Mar 2008] (NCBI Entrez Gene Database, 11080)
